# Iproniazid-46 mg/kg in Water-Rat-Heart-5d

Organism: Rattus norvegicus
Source: Enrichr library DrugMatrix
Set type: genes differentially expressed in rat or human cells and tissues after a compound
Resource: https://ntp.niehs.nih.gov/drugmatrix/

Up-regulated or higher (265):
Abhd8, Abi1, Abra, Acaa2, Acvrl1, Adora3, Adprhl1, Adra1b, Auh, Ahdc1, Alpk3, Ankmy2, Anp32e, Araf, Arhgap21, Arhgap8, Asic3, Asxl1, Atp5mc2, Atp5mc3, Atp5po, Atp6v0b, Atp6v1f, Baat, Bach1,
Bag3, Banf1, Bri3, Btbd10, Btg2, C17h6orf62-ps1, C1h11orf58, C1qbp, Calm2, Camk2g, Capn15, Cavin1, Ccnd2, Ccnt2, Ccr5, Cd36, Cd63, Cdc42, Cebpd, Chst10, Ciao2b, Cidea, Cisd1, Clcn1, Clns1a,
Clp1, Clu, Col4a5, Cox5a, Cpne3, Cryab, Csde1, Cspg4, Cxxc5, Dab2ip, Dapk1, Dcn, Ddx6, Depp1, Dlc1, Dmac1, Dram2, Dsp, Dusp2, Dusp7, Eef1b2, Efnb3, Egln1, Ehd4, Faap24,
Fcgrt, Fhl2, Fkbp1a, Flna, Fmc1, Fos, Foxa3, G0s2, Galnt2, Gapvd1, Gatad2b, Gda, Ghdc, Gldc, Glod5, Gpc1, Gpx3, Gsta2, Hand1, Hip1, Hmga2, Hnrnpm, Hrg, Hspb6, Icam1,
Id1, Id3, Idh3g, Inhbe, Irf2bpl, Irf7, Irf9, Isg20l1, Itm2c, Ivns1abp, Jade1, Jun, Junb, Kank1, Kansl2, Kcna2, Kcnk3, Kcnt1, Khdc4, Klc1, Klf4, Klf6, Klf9, Kmt2b, Kti12,
Ldaf1, Ldb3, Lmod2, LOC120101643, Maf1, Mag, Mat2b, Mbd3, Mcrip2, Mdh1, Med1, Mef2a, Mfn2, Mgp, Mmp2, Mrpl15, Mrps5, Msl2, Msl3, Msrb1, Myo9b, Mypn, Naxe, Ndufa3, Ndufaf8,
Ndufb11, Nedd4, Nedd8, Nfkb1, Nlgn2, Nnt, Nptxr, Nrbp1, Obscn, Pabir1, Palm2akap2, Papss1, Pcmtd2, Pcsk7, Pcyt1a, Pde4dip, Pdk2, Pdlim3, Pdpk1, Pecr, Penk, Per1, Perp, Pfkm, Pkd2,
Pkig, Pklr, Pkp2, Plpp3, Poglut3, Pola2, Popdc2, Ppargc1a, Ppfibp1, Ppp2r1b, Ppp4r3a, Psma6, Psmd11, Psmd2, Psmd6, Psme1, Ptp4a3, Pts, Pttg1ip, Qki, Rabl6, Rack1, Rai14, RGD1561181, RGD1564906,
Rgs2, Rheb, Rps10, Rps15, Rps17, Rps3a, Rps8, Rtl8a, S100a4, Sars1, Scn1b, Scn4a, Scn7a, Serpini2, Sert1, Sf3b2, Sh2d3c, Shank3, Shmt2, Sik1, Slc25a3, Slc25a30, Slc4a1ap, Slc6a18, Sln,
Smad5, Son, Sorbs1, Sox18, Sptbn1, Src, Stard7, Stat3, Stmp1, Dst, Sumo3, Tacr1, Tceal9, Tcf4, Tfg, Tmed2, Tmem50a, Tmem82, Tnf, Tns1, Tob2, Tpt1, Trappc13, Tsc22d4, Ttn,
Txnip, Ube2g2, Ube2j2, Uqcrh, Urod, Use1, Usp18, Usp2, Utp3, Vim, Vps51, Ybx1, Ybx3, Zfp219, Zfp36

Down-regulated or lower (334):
Abhd18, Acadl, Acadm, Acads, Acadvl, Acat1, Acot13, Acta1, Actn2, Actr10, Acy1, Adam15, Adi1, Aifm1, Akr1a1, Akr1b1, Akt1, Akt2, Alas1, Alas2, Alb, Anxa5, Ap1s2, Apoc1, Apoo,
Arf4, Arid2, Arl8b, Arpc1a, Atp1b1, Atp5f1a, Atp5f1c, Atp5f1d, Atp5mc1, Atp5mf, Atp5pb, Azi2, Babam2, Bag6, Bckdhb, Bckdk, Bmal1, Bola3, Brd4, Bsg, Btbd1, Bud31, Bzw2, Cacna2d1, Canx,
Cav1, Cavin2, Cavin3, Ccdc141, Ccl6, Ccn2, Ccng1, Ccni, Cd1d1, Cd74, Cdc5l, Cfl1, Chchd3, Chordc1, Ckm, Coa5, Col4a1, Commd8, Copb2, Cops6, Coq10a, Coq3, Cox14, Cox6a2, Cox7a2l,
Cox7b, Cox8b, Cpt1b, Cpt2, Cr1l, Crat, Cs, Cstb, Ctbp1, Cul3, Cycs, Dctn5, Ddx1, Decr1, Degs1, Dffa, Dhrs1, Dhrs11, Dlat, Dnaja2, Dnajc15, Dnpep, Dpagt1, Dync1li2, Eef2,
Ehd2, Eif2s1, Eif5, Eln, Emc10, Ets1, Ezr, Fabp4, Fads3, Fahd2a, Fam162a, Fblim1, Fbxw11, Fh, Fhl1, Fth1, Gbe1, Gdi2, Gfm1, Gja1, Gnb1, Grpel1, Gspt1, Gstp1, H1f0,
Habp4, Hacd1, Hadh, Hcfc1r1, Hddc3, Hibadh, Hikeshi, Hnrnpf, Hnrnpk, Hprt1, Hsf1, Hspa4, Hspa5, Hspa8, Hspb3, Hspe1, Htra1, Htra3, Igfbp5, Immt, Inha, Inpp5a, Ints14, Isca1, Klhl41,
Lama4, Lamb1, Lamp1, Lamtor2, Laptm4b, Ldha, Ldhal1, Lgals1, Lias, Lmcd1, LOC120102456, LOC685548, LOC690109, Loxl1, Lrrfip2, Macrod1, Man2c1, Marchf6, Mdh2, Mfn1, Micos10, Mims1, Mlip, Mmp15, Mpc1,
Mrfap1, Mrpl10, Mrpl16, Mrpl28, Mrpl30, Mrpl41, Mrpl42, Mrpl43, Mrps12, Mrps14, Mrps16, Mrps23, Mrps25, Mrps30, Mrps35, Mrps9, Mtch2, Mtmr6, Mtx2, Myadm, Mybpc3, Myl3, Nap1l4, Ndrg4, Ndufa10l1,
Ndufa5, Ndufb10, Ndufb5, Ndufb7, Ndufb8, Ndufs6, Ndufv2, Nek9, Neurl2, Nfe2l2, Nfib, Ngdn, Nid2, Nit1, Nit2, Nptn, Nrep, Nudt4, Nudt7, Ola1, Osbpl9, Oxa1l, Pacsin2, Pcsk6, Pdia3,
Pdk1, Pdrg1, Pgk1, Phb2, Pitpnb, Plcg1, Plec, Plpp7, Pls3, Pmm2, Pmpca, Ppp1cb, Ppp1r3c, Ppp2cb, Prdx2, Prkar1a, Prkd3, Prph, Prr13, Psma1, Psma4, Psma5, Psmb3, Psmb4, Psme4,
Tep1, Ptgfrn, Ptgr2, Pxmp2, Rab5if, Ramp2, Ran, Rbm18, Retsat, RGD1565889, Rmnd5a, Rnasek, Rnf10, Rpl10, Rpl10a, Rpl12, Rpl23, Rpl29, Rpl39, Rpl6, Rps11, Rps19, Rps6, Rpsa, Rrad,
S100a16, Samm50, Scoc, Scp2, Sdcbp, Sdf4, Sdhb, Sec31a, Selenop, Slc12a7, Slc35f5, Slc4a3, Smap2, Smpd1, Snrnp27, Snw1, Snx3, Sod2, Sparc, Sparcl1, Spink8, Stmn1, Suclg1, Swi5, Tagln2,
Tardbp, Tatdn2, Tbca, Tceal8, Tcp1, Tfrc, Tle5, Tmcc2, Tmem126a, Tmem14c, Tmem41a, Tmem50b, Tmem65, Tnni3, Tpm1, Tpm4, Tppp3, Trak1, Trim72, Trir, Tspan12, Tspan3, Ttc1, Tubb4b, Tubb5,
Ubqln1, Ucp2, Ugp2, Uqcrc2, Vdac2, Wdr1, Wsb2, Yaf2, Ywhah
